AQ-RA741
Homo sapiens, Enrichr library LINCS L1000 Chem Pert Consensus Sigs

Set type: genes differentially expressed after treatment with a drug or compound
Resource: https://maayanlab.cloud/sigcom-lincs/#/Download

Up-regulated or higher (249):
FAM117A, TCIM, TBCB, RNF125, ARL4A, PON2, HMGB3, PGD, COL1A2, NME4, DNAJA3, KRT19, RRS1, HEY1, ID4, CTSA, TCN1, TALDO1, PFN2, MICAL2, PIK3C2B, MID1, PRTN3, PSMD11, UPK1A,
ASPN, KLHL9, FGA, TNFRSF17, APOBEC3B, ELANE, PIR, ARL4C, TOP1, MX2, HLA-DPB1, CSF2RB, NFATC3, OAS1, POSTN, COL3A1, CKS2, TEX10, MAST4, KDM6A, ADA2, CST7, SLC26A2, LY75, NRIP3,
UBE2E3, KAZN, TOB1, ZBTB18, CDH1, TRIM24, CYP4B1, BARD1, ALOX5AP, AUTS2, ABCA3, DIPK1A, GSPT2, EDNRA, LYPLA1, SPINK1, UCHL1, ZDHHC6, RAB5IF, LPAR6, GLRX5, DLC1, SFTPD, NEDD9, FXYD3,
OGN, SPATS2L, SORL1, NID1, CLC, CEACAM5, KIF20A, IL2RG, FLRT3, CDKN1B, COL5A2, IFIT1, TWIST1, VCL, HMGN3, NPIPB3, TENT5A, TUBA1A, MCTP2, NSDHL, DIAPH2, SCGB1A1, PIGG, EMP2, HPGD,
TRIM32, MCM7, RBM28, MXI1, IGF1, LTB, GUSB, IFI44L, ITK, ARL6IP1, ZFAND5, MX1, PCOLCE, FGG, CEACAM6, AGR2, CHAC1, TPSAB1, ALOX5, WT1, EPCAM, LCN2, SLC34A2, CEACAM7, RETREG3,
ACP5, IFI6, PVALB, STAP1, PYGB, CXCL13, FMO2, CNOT4, COL4A3, LPCAT1, LAPTM4B, EGFL6, SFTPB, ARHGEF40, SIRT3, BPIFA1, WFDC1, PAEP, BTG3, SCNN1A, FCN1, POU2AF1, IFI27, CDC45, SFTPA2,
HLA-DQA1, NLRP2, PPFIBP2, NFU1, SNRNP25, ITM2A, UBE2I, PDGFD, TUG1, SERPINA1, HILPDA, GPR171, TPSB2, PHLDA1, NDNF, ZBED5, NTS, COL14A1, CEACAM1, CTSG, ZW10, GSTP1, GULP1, EIF5, SLC26A3,
C7, JCHAIN, ACAT2, MATN2, TLR4, FRZB, AKR1C3, ISG15, MARCKS, SELENOP, CTBP2, BAMBI, ATP11B, SFRP4, DNAJB1, CPA3, LUM, GNG11, PLS3, STUB1, CTSE, ICAM2, HOPX, AOC3, MPO,
SPARC, PPBP, CYB5A, AZU1, BEX1, PTCH1, TMX2, AKR1C1, QPCT, GLA, CCNB1, LHFPL6, SAMSN1, TREM1, DNAJC12, ZC3HAV1, PGBD5, EIF1AX, GPX2, BPI, APOBEC3G, RSAD2, PLCXD1, NFE2L3, BIRC3,
LRRC17, CLEC7A, SHCBP1, DMBT1, TBX2, SLC6A14, RFX5, MNDA, RNASE1, LYZ, MAEA, DEFA4, NRXN1, TLE4, ADD3, ZMYND8, ATP6V0D1, NCALD, NEBL, LGALS3, LDHB, PPIF, BUD23, RGS1

Down-regulated or lower (246):
ABCB1, ABCC5, ABHD6, ABLIM1, ACAA2, ADM, AHNAK, ALCAM, ALDH1A3, ALDOB, ANPEP, AOX1, APOC2, APOD, ARAP2, ARG2, ARHGAP22, ARL6IP5, ASS1, BAALC, BAG2, BASP1, BCR, C1QB, C1R,
C1RL, C1S, CA12, CA2, CAP2, CAPG, CBS, CCNB1IP1, CCNG1, CCNO, CD163, CD164, CD44, CD81, CD9, CDC20, CDCP1, CDKN1A, CFB, CHI3L1, COPS7A, CRABP2, CRYBG1, CRYL1, CTSB,
CTSZ, CXCL6, CYP1B1, CYP2E1, CYP3A4, DEGS1, DNAJC6, DRAM1, DRC9, EFEMP1, EIF4G1, EMX2, EPN2, ERBIN, ESD, EVI2A, F2RL1, F3, FABP4, FABP5, FGF13, FHIT, FHL1, FLNB, FPGS,
GAL, GATM, GC, GCH1, GDF15, GFPT2, GLUD1, GLUD2, GLUL, GPR88, GREM1, GRIA2, GSDME, HACD3, HAUS4, HECA, HMGA1, HOXC10, HP, HSD11B1, HSPA2, IFI16, IFITM3, IFRD2, IGFBP5,
IGFBP6, IL32, IL6, IL6ST, IPO13, IQGAP2, IRF8, ITGA5, ITGB4, KCNJ2, KLF11, KLF9, KLHL24, LOX, LTBR, LTF, MAN1A1, MAPKAPK2, MCUB, MEIS2, MFAP5, MLF2, MMP3, MN1, MS4A4A,
MT1E, MT1F, MT1G, MT1H, MT1HL1, MT1M, MT1X, MT2A, MTMR11, MTRR, MTTP, MYO1E, NDRG1, NELL2, NKX2-2, NMU, NOP10, NRCAM, NT5E, NUPR1, OSBPL10, OSBPL8, OSMR, P2RX5, PALLD,
PBLD, PBX1, PCSK1N, PDE10A, PDE2A, PDE8B, PDLIM4, PEA15, PENK, PHB2, PI3, PIEZO1, PITX1, PLA2G2A, PLCB1, PLCL2, PLK2, PLOD2, PLPPR1, PRKAA1, PTPRG, PXMP2, RAB13, RAB29, RBKS,
RBP1, RCAN1, RCAN2, REG3A, RGS10, RPL14, RPL36, RPS25, RPS4Y1, RYBP, S100A8, SAP30, SAV1, SCARB2, SCD, SCG2, SCG5, SDC2, SERPINA3, SERPINE2, SERPINF1, SF3A2, SGPP1, SH3GLB2, SHMT2,
SINHCAF, SLC1A1, SLC1A3, SLC2A5, SLC38A1, SLC39A14, SLC4A4, SLC7A9, SNX10, SOD2, SPOCK1, STC1, STMN2, SV2C, SYCP2, SYNGR3, SYT1, TAC1, TADA3, TBC1D16, TBC1D31, TES, TGFA, TGFBR2, TIMM9,
TMEM268, TMEM45A, TNFRSF11B, TNFRSF1A, TPBG, TPD52L1, TRPM4, TRPS1, TXNIP, UGT2B15, VNN1, WASF1, WASHC4, YBX3, ZBTB35, ZFP36L2, ZHX2, ZIC1, ZMAT3, ZNF22, ZNF532
